# NR1I2 KO HUMAN GSE55746 CREEDSID GENE 2903 UP

Organism: Homo sapiens
Source: ChEA3 benchmark signatures
Content: genes that go up after a single transcription factor is knocked out, knocked down or overexpressed (GEO study)

Genes (260):
ABI3BP, ACKR1, ACKR3, ACOT11, ACSL4, ADAMTSL1, ALAD, ALDH1B1, ANXA5, APCS, APOA4, APOBEC1, AQP4, ARRDC3, ARSG, ASGR2, ATG16L2, ATP10D, ATP11A, ATP4A, BCO1, BIRC5, BLNK, BLOC1S6, C6,
CCDC120, CCDC122, CCN4, CCNA2, CCNB2, CCNF, CCNG2, CCR3, CD200, CD207, CD9, CDC20, CDCA5, CDH1, CDK1, CDK5RAP1, CDKN1A, CFH, CHKA, CHRNA4, CIAPIN1, CIB3, CLEC10A, CLEC3B, CLEC4D,
COL15A1, COL3A1, COMMD3, COMT, COX18, CPNE8, CPTP, CRYBB3, CSF2RBP1, CXADR, CXCL1, CXCL14, CYB561, CYP17A1, CYP2G1P, DAAM1, DCT, DDIT4, DHTKD1, DNTT, DUSP14, DYNLL1, ECHDC1, ECT2, EMP1,
ESR1, EXD1, FABP5, FAM124A, FAM47E, FGL1, FIGNL1, FMN1, FMN2, FMR1NB, FUNDC1, GALE, GCA, GDAP2, GDF15, GEM, GLRX, GNAT2, GNG10, GREM2, GRK5, GSDME, GSTA1, GSTM2, GSTM3,
GUCY2C, HDHD3, HES6, HEXB, HIGD1A, HIGD1C, HNMT, HSBP1L1, HSF2BP, HSPA4L, IFT57, IGFBP2, IGHG1, IL13RA1, INSIG2, ISG15, ISYNA1, ITIH5, ITPKA, KCNE3, KCNK1, KCNT2, KIF26B, KLHDC2, LACC1,
LCN2, LGALSL, LMOD3, LOXL4, LPIN1, LPL, LRG1, LRP11, LRTM2, LTF, LY6D, LY6E, LYPLAL1, MAL2, MARVELD2, MCM4, MCM6, MFSD2A, MKI67, MMD2, MMP13, MOGAT2, MOXD1, MPST, MT1A,
MT2A, MTMR11, MYL9, NCAPG2, NDRG1, NEAT1, NEDD9, NFIL3, NIBAN2, NIPA1, NIPAL1, NPAS2, NRG4, OASL, OCIAD1, OCLN, OLFM3, ORM2, P2RY12, PAPSS1, PAPSS2, PARP16, PBK, PDE6H, PDGFA,
PDK4, PHLDA2, PIK3C2G, PLA2G12A, PLS1, PLSCR1, PLSCR2, PNPLA3, PNPLA5, PNPLA7, PNRC2, POLDIP3, PPBP, PPID, PPM1H, PRG4, PRNP, PRTN3, PRXL2B, PSMA8, PSMC3IP, PTGDS, PTGR1, RAB18, RAD51B,
RAPGEF4, RARRES1, RBM45, RBP1, RGS16, RGS7, RHBG, ROBO1, RPAP3, RPS6KL1, RRM2, S100A10, S100A6, S100A8, S100A9, SAA1, SAA2, SAA3P, SCARA5, SCPEP1, SERPINH1, SFI1, SHOC2, SIRAL2, SLC10A2,
SLC15A2, SLC16A12, SLC22A7, SLC30A9, SLC35D2, SLC37A1, SLC3A1, SLC41A2, SMOC2, SMPD3, SNRPD1, SNTG2, SNX7, STEAP4, STK35, SULT1E1, TAF1B, TFF3, TIFA, TM6SF2, TMEFF2, TMEM45A, TMEM71, TMEM87A, TNFRSF11B,
TNFRSF14, TRIM13, TSPAN13, TSTD1, TUBA1C, TUBB2A, UBE2C, UBE2T, VCPKMT, VIM
